Organism: Rattus norvegicus
Source: Enrichr library DrugMatrix
Set type: genes differentially expressed in rat or human cells and tissues after a compound
Resource: https://ntp.niehs.nih.gov/drugmatrix/

Up-regulated or higher (270):
Acadl, Acat1, Acot13, Acox1, Adora3, Adprhl1, Adsl, Auh, Ak3, Akt2, Alas1, Aldh6a1, Anapc5, Ankmy2, Ankrd10, Ankrd13c, Arl2bp, As3mt, Asic3, Atp5f1a, Atp5mf, Bag1, Bckdhb, Bfar, Bola1,
Ccdc141, Ccl6, Ccng1, Cct2, Cd36, Cd63, Cd74, Cdk19, Cert1, Chchd3, Chd7, Chkb, Chmp5, Churc1, Ckm, Clic2, Clic5, Cmpk1, Col6a3, Commd8, Coq10a, Coq3, Cox5a, Cox6a2, Cox8b,
Cpt1a, Cpt1b, Cryab, Cs, Cse1l, Csrp3, Ctsf, Ctsh, Cxxc5, Cycs, Cyp2e1, Cyp4b1, Dapk1, Dcph1, Ddx50, Decr1, Dennd2b, Dennd5a, Dlc1, Doc2g, Dsp, Dusp11, Egln1, Enpep, Etfb,
Fabp4, Fam111a, Fam162a, Fgf9, Fh, Fhl1, Fhl2, Fitm2, Fmc1, Fth1, Fundc1, Galnt2, Gbe1, Gclm, Glod5, Glul, Golga7, Gpihbp1, Gstp1, Gypc, Hadh, Hadhb, Hddc3, Herpud1, HIAT1,
Hnrnpm, Hprt1, Hrg, Hspa5, Hspa8, Hspb6, Htra3, Hypk, Ica1, Idh3g, Inhbe, Irf2bpl, Itga7, Kank1, Kdelr2, Klc1, Lamp1, Laptm4b, Ldhal1, Ldhb, Lgalsl, Luc7l2, Lypla1, Lyz2, Lzts2,
Man1c1, Marchf6, Mat2b, Mavs, Mcee, Med1, Mfn1, Mfn2, Mgst1, Mmp2, Mmrn2, Mpc1, Mrpl28, Mrps35, Msl2, Mtx2, Mxd4, Mybpc3, Naxe, Ndufb10, Ndufb8, Ndufs2, Ndufs6, Ndufs7, Nek7,
Nexn, Nfe2l1, Nlgn2, Nme2, Nnt, Nol3, Nr1d2, Nrbp2, Nudt4, Otud4, P4hb, Pacc1, Pde4b, Pde4dip, Pdk4, Pdlim1, Pdp1, Pecr, Penk, Pgap6, Phlda1, Pitpnb, Plbd1, Pln, Pmpca,
Pnpla2, Popdc2, Ppfibp1, Ppm1a, Ppp1cb, Prdx1, Prkar1a, Prps1, Psmb4, Psmb7, Psmc2, Ptpn11, Pts, Pyroxd2, Rab29, Raly, Rbbp7, Rbm39, Rbpms, Resf1, Retsat, Rexo2, RGD1561181, RGD1564906, Rmi1,
Rnase4, Rnf130, Rpl23, Rpl29, Rpl32, Rpl35a, Rps17, Rps3a, Rps6, Rps7-ps20, Rsl1d1, RT1-Da, Rtl8a, Rtn2, Scn4a, Serbp1, Sesn1, Slc25a3, Slc4a1ap, Slco2b1, Snrpb, Snw1, Snx3, Snx33, Son,
Sorbs1, Spink8, Sptbn1, Stard7, Sult1a1, Tacr1, Tarbp2, Tcea3, Tcp11l2, Tgm2, Tgoln2, Thap3, Timcc, Tmem11, Tmem14c, Tmem50a, Tns1, Tpm1, Tpt1, Trappc13, Trim72, Tspan12, Tspan3, Ttc19, Ttc7b,
Txlnb, Uba2, Ube2b, Ubr5, Ubr7, Ugp2, Uqcc2, Uqcrc2, Uqcrh, Urod, Use1, Usp14, Vdac3, Vps25, Wbp2, Ypel3, Zc3h15-ps3, Zfand6, Zfp36l1, Zfp36l2

Down-regulated or lower (329):
Lgals3bp, Apoo, Igfbp5, Tmem147, Casq1, Tuba1b, Apln, Pcolce, Slc38a2, Rnf114, Vamp5, Mrpl45, Arid2, Rab11a, Serf2, Rpl10, Cnn1, Pccb, Acadvl, Ndufb5, Pklr, Mrps25, Phlda3, Nap1l4, Rangrf,
Btf3, Calm2, Tsc22d1, Rhoa, Nfib, Rps8, Ube2r2, Plat, Agl, Csde1, RGD1565157, Tnni3k, Bzw2, Pitpna, Sh3bgr, Ddc, Hhatl, Pcbp1, Adamtsl4, Lman1, Arhgap39, Kat2b, Mmp15, Rarres2, Pola2,
Akt1, Ptgis, Bckdk, Myl3, Csrp1, Flna, Cdc42, Itgb1bp2, Trim35, Vps4a, Trappc2l, Col14a1, Pgm2, Shb, Dram2, Atp6v1c1, Kgd4, Txnip, Xirp1, Ctbp1, Atp5mc2, G0s2, Slain2, Ap1s2, Col4a5,
Lamtor3, Sln, Mrpl41, Lrrfip2, C18h18orf32, Ucp2, St3gal5, Acadm, Furin, Ppp1r3c, Cox7a2l, Popdc1, Ndrg4, Napa, Timm17a, Ppp1r14c, Chmp6, Msrb1, LOC100125365, Ccnd2, Btbd1, Necap1, Hspb7, Tagln, Pabir1,
Cavin1, Irf7, Jup, Tmem80, Hopx, Dus1l, Dcxr, Tfrc, Kmt2b, Vegfa, Ybx3, Gnpat, Dnpep, Myadm, Stat3, Ppp1r18, Cstb, Rtn1, Ivd, Arhgef12, Rsad2, Mfap5, Ndufa3, Acta2, Rgs5,
Snapin, Lrpap1, Smad5, Pgk1, Rpl10a, Eef2, Amhr2, Atp1b1, Atp2b1, Arhgap21, Tpm4, Mrps27, Eln, Rps15, Txn1, Nsa2, Mtfp1, Mrpl16, Ldha, Fbxo9, Mgp, Lynx1, Ldb3, Psmd2, Araf,
Cnn3, Bpnt1, Ltbp4, Babam2, RT1-DMb, Unc119, Zbtb7a, Abcf1, Ndufa5, Dync1li2, Timm13, Pdlim3, Rpl39, Cox10, Prc1, Adam15, Macrod1, Ca14, Slpi, Rhoc, Mlip, Eif2s1, Ibsp, Bag6, Clu,
Higd2a, Dars1, Bmal1, Atp5pb, Phpt1, Plcg1, Lypla2, Vps9d1, Sub1, Trpc4ap, Rnf10, Ctdsp1, Rbis, Dctn5, Pgam1, Sdhb, Pkdcc, Immt, Fbln5, Nsmce2, Kdelr1, Mtch2, Plekhf1, Trappc2, Afg3l2,
Mrpl17, Rpsa, Sert1, Rps19, Atf3, Coa5, Acads, Dph3, Alox15, Amfr, Cox14, Rock2, Khk, Sae1, Obscn, Paqr6, Tagln2, Rpl6, Bsg, Kmt5a, Fads3, Gar1, Canx, Vdac2, Mrps16,
Ccn2, Atp5po, Lamtor2, Mfge8, Rrad, Phospho1, Timm10, Ccdc80, Rps20, Sorbs2, Chst10, Pacsin2, LOC690109, Cfap20, Serpinh1, Tmem134, Clk4, Micos10, Mbd3, Tpm2, Tmcc2, Sdcbp, Ppp2ca, Phb2, Stmn1,
Cfl1, Samm50, Calm3, Wsb2, Btg2, Eif4e2, Col4a1, Sparc, Pkig, Eef1g, Egln3, Plec, Prph, Gnb1, Mrpl43, Cavin3, Atp5mc1, Wdr83os, Fitm1, Gpx3, Hnrnpa1, Grn, Rasl10b, Dhrs1, Rela,
Dynll1, Ppa1, Ucp1, Coq7, Kcnt1, Mrps14, Acta1, Dnajc15, Gja1, Neurl2, Ubqln1, Copz1, Cops9, Cox7b, LOC685548, Cipc, Tcp1, Ndufb11, Tubb4b, Mgat3, Glrx3, Inha, Alas2, Ehd4, Tnfrsf12a,
Pmvk, Vim, Col5a1, Park7, Scoc, Tle5, Hmgn3, Atp5mc3, Htra1, Hcfc1r1, Ca3, Pnp, Dot1l, Plpp3, Nid2, Hspe1, Man2c1, Armcx3, Depp1, Atp5f1d, Ppif, Sparcl1, Atp5f1c, Tubb5, Palm2akap2,
Mrfap1, Maf1, Selenow, Clns1a

Set: Chlorpropamide-269 mg/kg in CMC-Rat-Heart-3d
